Organism: Homo sapiens
Source: Enrichr library LINCS L1000 Chem Pert
Set type: genes differentially expressed after treatment with a drug or compound
Resource: https://clue.io/

Up-regulated or higher (119):
- ABHD4 (abhydrolase domain containing 4, N-acyl phospholipase B)
- ACKR3 (atypical chemokine receptor 3)
- ADIRF (adipogenesis regulatory factor)
- AKR1C1 (aldo-keto reductase family 1 member C1)
- AKR1C2 (aldo-keto reductase family 1 member C2)
- ALDH3A1 (aldehyde dehydrogenase 3 family member A1)
- ANXA4 (annexin A4)
- AOPEP (aminopeptidase O (putative))
- ASPN (asporin)
- ASS1 (argininosuccinate synthase 1)
- ATP2B4 (ATPase plasma membrane Ca2+ transporting 4)
- BTG1 (BTG anti-proliferation factor 1)
- C3 (complement C3)
- CAPN1 (calpain 1)
- CD24 (CD24 molecule)
- CEACAM5 (CEA cell adhesion molecule 5)
- CFB (complement factor B)
- CFD (complement factor D)
- CYP2B7P (cytochrome P450 family 2 subfamily B member 7, pseudogene)
- CYP4B1 (cytochrome P450 family 4 subfamily B member 1)
- DCN (decorin)
- EFNA1 (ephrin A1)
- EGFL6 (EGF like domain multiple 6)
- EGLN3 (egl-9 family hypoxia inducible factor 3)
- ELF1 (E74 like ETS transcription factor 1)
- ELF3 (E74 like ETS transcription factor 3)
- FBLN1 (fibulin 1)
- FBLN2 (fibulin 2)
- FILIP1L (filamin A interacting protein 1 like)
- FOXO3 (forkhead box O3)
- FXYD3 (FXYD domain containing ion transport regulator 3)
- GALNT12 (polypeptide N-acetylgalactosaminyltransferase 12)
- GPC4 (glypican 4)
- GPNMB (glycoprotein nmb)
- GPX2 (glutathione peroxidase 2)
- GUSBP3 (GUSB pseudogene 3)
- H2AC6 (H2A clustered histone 6)
- HCAR3 (hydroxycarboxylic acid receptor 3)
- HERC6 (HECT and RLD domain containing E3 ubiquitin protein ligase family member 6)
- HIGD2A (HIG1 hypoxia inducible domain family member 2A)
- HPGD (15-hydroxyprostaglandin dehydrogenase)
- HSPB1 (heat shock protein family B (small) member 1)
- HSPB8 (heat shock protein family B (small) member 8)
- ID1 (inhibitor of DNA binding 1)
- IFI27 (interferon alpha inducible protein 27)
- IFI6 (interferon alpha inducible protein 6)
- IFIT1 (interferon induced protein with tetratricopeptide repeats 1)
- IFITM1 (interferon induced transmembrane protein 1)
- IGFBP5 (insulin like growth factor binding protein 5)
- IMPA2 (inositol monophosphatase 2)
- ISG15 (ISG15 ubiquitin like modifier)
- JAG1 (jagged canonical Notch ligand 1)
- KLF4 (KLF transcription factor 4)
- KRT13 (keratin 13)
- KRT19 (keratin 19)
- KRT4 (keratin 4)
- KRT8 (keratin 8)
- LGALS3BP (galectin 3 binding protein)
- MAGEA3 (MAGE family member A3)
- MAGEA6 (MAGE family member A6)
- MFAP5 (microfibril associated protein 5)
- MME (membrane metalloendopeptidase)
- MUC1 (mucin 1, cell surface associated)
- MVP (major vault protein)
- MX1 (MX dynamin like GTPase 1)
- MX2 (MX dynamin like GTPase 2)
- MXRA5 (matrix remodeling associated 5)
- MYL9 (myosin light chain 9)
- NEBL (nebulette)
- NUPR1 (nuclear protein 1, transcriptional regulator)
- OAS1 (2'-5'-oligoadenylate synthetase 1)
- ORAI3 (ORAI calcium release-activated calcium modulator 3)
- PAK6 (p21 (RAC1) activated kinase 6)
- PDCD4 (programmed cell death 4)
- PDLIM1 (PDZ and LIM domain 1)
- PIK3C2B (phosphatidylinositol-4-phosphate 3-kinase catalytic subunit type 2 beta)
- PPL (periplakin)
- PROS1 (protein S)
- PRR15L (proline rich 15 like)
- RAB25 (RAB25, member RAS oncogene family)
- RARRES2 (retinoic acid receptor responder 2)
- RETREG1 (reticulophagy regulator 1)
- RGS1 (regulator of G protein signaling 1)
- ROBO1 (roundabout guidance receptor 1)
- S100P (S100 calcium binding protein P)
- SCGB1A1 (secretoglobin family 1A member 1)
- SCNN1A (sodium channel epithelial 1 subunit alpha)
- SCPEP1 (serine carboxypeptidase 1)
- SERPINB13 (serpin family B member 13)
- SLC2A3 (solute carrier family 2 member 3)
- SLCO3A1 (solute carrier organic anion transporter family member 3A1)
- SOX2 (SRY-box transcription factor 2)
- SOX4 (SRY-box transcription factor 4)
- SPINK1 (serine peptidase inhibitor Kazal type 1)
- SPINK5 (serine peptidase inhibitor Kazal type 5)
- SPINT1 (serine peptidase inhibitor, Kunitz type 1)
- SPON2 (spondin 2)
- SPRR3 (small proline rich protein 3)
- STK26 (serine/threonine kinase 26)
- STS (steroid sulfatase)
- SULT1A1 (sulfotransferase family 1A member 1)
- SYBU (syntabulin)
- SYNE2 (spectrin repeat containing nuclear envelope protein 2)
- TACC2 (transforming acidic coiled-coil containing protein 2)
- TMC5 (transmembrane channel like 5)
- TNNC1 (troponin C1, slow skeletal and cardiac type)
- TNS1 (tensin 1)
- TOX3 (TOX high mobility group box family member 3)
- TP53I3 (tumor protein p53 inducible protein 3)
- TPM1 (tropomyosin 1)
- TRIM22 (tripartite motif containing 22)
- TRIM29 (tripartite motif containing 29)
- TSC22D3 (TSC22 domain family member 3)
- TTC39A (tetratricopeptide repeat domain 39A)
- UST (uronyl 2-sulfotransferase)
- VAV3 (vav guanine nucleotide exchange factor 3)
- VCAN (versican)
- VPS51 (VPS51 subunit of GARP complex)
- WFDC2 (WAP four-disulfide core domain 2)

Down-regulated or lower (60):
- LBR (lamin B receptor)
- MAP7 (microtubule associated protein 7)
- EREG (epiregulin)
- ENO1 (enolase 1)
- PRPF4 (pre-mRNA splicing tri-snRNP complex factor PRPF4)
- CCNA2 (cyclin A2)
- STX1A (syntaxin 1A)
- NAV3 (neuron navigator 3)
- FEN1 (flap structure-specific endonuclease 1)
- DUSP4 (dual specificity phosphatase 4)
- CHI3L1 (chitinase 3 like 1)
- GINS2 (GINS complex subunit 2)
- RFC2 (replication factor C subunit 2)
- HMGA2 (high mobility group AT-hook 2)
- ALDH1A3 (aldehyde dehydrogenase 1 family member A3)
- FST (follistatin)
- DONSON (DNA replication fork stabilization factor DONSON)
- SERPINE2 (serpin family E member 2)
- RAC2 (Rac family small GTPase 2)
- IER3 (immediate early response 3)
- TFAM (transcription factor A, mitochondrial)
- ARPP19 (cAMP regulated phosphoprotein 19)
- MMD (monocyte to macrophage differentiation associated)
- ENPP1 (ectonucleotide pyrophosphatase/phosphodiesterase 1)
- NPY (neuropeptide Y)
- SOX9 (SRY-box transcription factor 9)
- TRIB2 (tribbles pseudokinase 2)
- PHLDA2 (pleckstrin homology like domain family A member 2)
- EGR1 (early growth response 1)
- EGR3 (early growth response 3)
- POLE2 (DNA polymerase epsilon 2, accessory subunit)
- HBEGF (heparin binding EGF like growth factor)
- CCN1 (cellular communication network factor 1)
- SYNJ2 (synaptojanin 2)
- NT5E (5'-nucleotidase ecto)
- RRM2 (ribonucleotide reductase regulatory subunit M2)
- SPRY4 (sprouty RTK signaling antagonist 4)
- HSP90AA1 (heat shock protein 90 alpha family class A member 1)
- MAP4K4 (mitogen-activated protein kinase kinase kinase kinase 4)
- CDC6 (cell division cycle 6)
- PARP2 (poly(ADP-ribose) polymerase 2)
- YKT6 (YKT6 vesicular SNARE protein)
- PLK1 (polo like kinase 1)
- ENC1 (ectodermal-neural cortex 1)
- MYO10 (myosin X)
- FOSL1 (FOS like 1, AP-1 transcription factor subunit)
- CCND1 (cyclin D1)
- ARL4C (ARF like GTPase 4C)
- STEAP1 (STEAP family member 1)
- CAMK2N1 (calcium/calmodulin dependent protein kinase II inhibitor 1)
- PDE4B (phosphodiesterase 4B)
- DUSP6 (dual specificity phosphatase 6)
- SPRY2 (sprouty RTK signaling antagonist 2)
- SCGB2A2 (secretoglobin family 2A member 2)
- TMEM158 (transmembrane protein 158)
- SLC20A1 (solute carrier family 20 member 1)
- CSGALNACT1 (chondroitin sulfate N-acetylgalactosaminyltransferase 1)
- ETV1 (ETS variant transcription factor 1)
- PHLDA1 (pleckstrin homology like domain family A member 1)
- CDC25A (cell division cycle 25A)

Gene set: LJP005 MCF10A 24H-PD-184352-0.12
